PADI6
Homo sapiens, Harmonizome dataset LINCS L1000 CMAP CRISPR Knockout Consensus Signatures

peptidyl arginine deiminase 6 (NCBI Entrez Gene Database, 353238)

Link: https://ncbi.nlm.nih.gov/gene/353238
Set type: gene perturbation
Association: gene-gene associations by differential expression of gene A following perturbation of gene B
Measurement: gene expression by L1000 assay

Increased expression (250):
SIRT3, TXNDC9, ZNF589, DCXR, STEAP1, STK10, MOXD1, ARID4A, DLK1, MAP2K6, CFI, CLDN10, CEMIP, CETN2, DOK5, DKK1, ACAT2, POLR2D, PLA2G2A, ASRGL1, COLEC12, RARRES1, IFITM1, KLF10, IL17RB,
POLE2, MFAP2, CD52, DHRS3, NAT1, ELF3, SERPINA1, ALDH1A3, MATN2, MDK, THBS1, EPHB2, DHCR24, PLK1, NRGN, LAMP5, THYN1, ANXA6, NDP, DACH1, CHODL, HS2ST1, COMP, TLK1, IFITM2,
AOC1, SRPX2, MGP, NFKBIE, LY86, SERPINB6, SCD, DCPH1, SERPINA3, PTGIS, NPR3, AMACR, FASN, LGALS13, KIF20A, ABHD4, ASH2L, SLC15A2, NUDT4, SYBU, ACACA, CDKN2C, ACAA2, SEPTIN6, HMGB3,
RAMP1, INSIG1, PPP2R3C, PITX3, GPX1, SERPINF1, ACP6, PDCD4, COL2A1, ACSL5, SNAP25, PRR5L, HS3ST2, ESR1, SRGN, EFEMP1, HSDL2, SERPINA5, CCL15, GALNT6, IL1R1, SDHAF3, PXMP2, RWDD2B, SMAGP,
HAT1, SCRG1, PTN, ICAM2, COX16, PTPRN2, VCAN, SELL, CDH2, GMDS, CEL, ADK, PLLP, RPS5, DHCR7, TCIM, RGS2, HOXA11, ZCCHC10, NEFH, KRCC1, PCP4, TRPS1, SKIC8, TSPAN1,
GSTM3, GAD1, TNFRSF1B, AK4, APLP2, C1QTNF3, SELENOF, RPS4Y1, GLB1L2, AK5, MSMO1, LMO3, FBP1, SPOCK1, TLR4, ALDH5A1, SEH1L, SERPINB9, TBPL1, ATP10B, APOC1, ELN, CDCA4, SKP1, HIGD1A,
HADHA, ECI2, RPRD1A, RDH11, ZNF185, ANG, ELOVL6, ST6GAL1, F3, AQP9, OCRL, NSL1, PUDP, LMAN2L, POLB, IDH2, CDC42EP3, SLC35A5, BAD, MRPS18A, PENK, APOC2, BIRC5, L1TD1, RAB15,
CRIPT, TMT1A, CCN2, LIPT1, ADH5, OAS2, ASF1A, SEC23A, AGR2, BPIFA1, CEP57, METTL18, CYP2B6, ZNF226, TCEAL1, SPTSSA, TRH, SUOX, SYT1, COMMD8, CD48, CPB1, CDC42EP4, EYA2, CRLF1,
NUDT21, DAD1, PSME1, ARL6IP1, NEDD9, SLC47A1, SS18L2, FKBP3, DDHD2, IFT52, SFTPA2, SLC44A4, PEX2, BSPRY, DLGAP5, PGM3, ZBTB18, METTL5, MTERF3, AKR1C3, MSMB, SORBS1, MPC2, LACTB2, ITGA10,
MB, NCAPD3, PLIN2, NTAQ1, CDKN2A, TMEM14A, CYP27A1, HS3ST1, CMC2, PAMR1, ERG28, VSNL1, SSX2IP, WIF1, RPS14P3, TMEM41B, VAV3, ALCAM, LCP1, SORL1, PAGE4, CHMP2B, MRPL58, SCNN1A, GTF2E1

Decreased expression (249):
CA2, S100A9, CD40, CRISP3, S100A8, MAGEA3, HSPA1A, COL15A1, DNAJA3, CXCL9, AMDHD2, BRD4, YBX3, MAP7, BTG1, SLC39A14, IRS2, S100A12, KLF4, EGR1, STC1, PMP22, BEX3, PSCA, LTF,
MMP9, POU2AF1, BMP2, RGS5, GNG11, CITED2, RRAGD, ZNF91, SLC38A1, PRAME, SCGB2A2, DEFA4, GREM1, RND3, ADAMTS1, MT1X, AKR1B10, MS4A3, GNA11, FGFR2, ARNT2, CLCA2, PLVAP, PPL, GADD45A,
ATF3, GSDMB, BID, ANKRD11, CEBPB, IL6, GOLGA8A, PLK2, GRB7, KLF9, ZDHHC11, MAN2A1, TFPI2, ELANE, TSPYL5, FNDC3B, KRT16, CXCL5, MAGEA12, DUSP5, NEAT1, IL7R, AHCYL1, KRT7, MAGEA4,
MYH9, RUNX3, CLGN, CXCL10, CEACAM8, IKZF1, FKBP4, KLF6, CTSG, CHGB, STX4, CAV1, CXCL1, MFSD12, MARCKS, COL6A2, KRT14, HSPB8, PKD1P1, SERPING1, STIP1, PRTN3, BEX4, CRK, ZBTB16,
PALLD, ADAMTS5, ZNF281, LIMCH1, NPIPA1, RBMS1, GARS1, CTBP2, KLK5, SOX11, OLFML2A, SSX1, SFRP1, PHIP, NPEPL1, KRT17, MMP8, TUBA4A, PLXDC1, PLEKHM1, KIF5B, SLC7A5, SIRPA, MUC6, CD44,
NBPF10, GALC, BBX, MCAM, PFKM, ACTN4, CSNK1E, HSPA4L, JAG1, HSPH1, PAX5, MBL2, RGS16, INSR, CKAP4, ENAH, MAGEA1, SOCS1, HMOX1, LGALS3BP, SPRR1B, ADAMDEC1, MLXIP, SOD2, JCHAIN,
PON3, NAA15, ORC1, PLCB4, CCNA2, ZNF43, MORC2, INPP4B, SCGB1D2, SHC1, DPP8, NOP56, CALML3, MXI1, SLC38A2, JUP, APOLD1, MITF, GEM, HSPA2, COXFA4L2, PPP2CB, TRIP6, SLC6A15, SPRR2B,
APOD, NME3, SEMA6A, SH3BGRL, PDPK1, GPNMB, CXCL13, CHN1, KLF13, KRT15, NFE2L1, RIN2, GALNT14, CHD4, KLF5, DCT, TAP1, CST7, DCLK1, PPP2R5E, DRAP1, AKAP9, CAST, ZKSCAN1, CAPN3,
ZNF12, DUSP1, MYC, EPB41L3, STARD3, PUM1, PDCD5, ZMIZ1, FIS1, ZMYM2, DEPP1, ARHGAP29, SNAI2, AHSA1, ZNF148, TNPO3, NUPR1, ARG1, TCF4, PRG2, TOX3, MAPK8IP3, NOTCH3, PFN2, PCDH17,
SOX4, LRRFIP1, RRAD, PDXDC1, CDK5R1, DYNC1LI2, C1S, LY6D, FGL2, PARP8, CDK5RAP3, PGAP3, DUSP10, IRS1, GSR, CXCL11, MVP, RTN4, PILRB, CRTAC1, CNOT7, HHEX, TP63, CAV2
